HGF
Homo sapiens, PTMsigDB

Category: sites that change under a treatment, curated by PhosphoSitePlus

Proteins with sites that go up (11):
- PTK2 (protein tyrosine kinase 2): Y576 up; Y577 up; PMID 18664639, 21609022
- GAB1 (GRB2 associated binding protein 1): Y307 up; PMID 16849525, 16185843
- MAPK1 (mitogen-activated protein kinase 1): T185 up; Y187 up; PMID 14999683, 16185843, 11230338, 17062641, 15781651, 18819921 and 5 more
- GSK3A (glycogen synthase kinase 3 alpha): S21 up; PMID 20233866, 23549785
- GSK3B (glycogen synthase kinase 3 beta): S9 up; PMID 18201972, 20233866, 23549785
- MAPK8 (mitogen-activated protein kinase 8): Y185 up; PMID 18819921, 21609022
- MAPK3 (mitogen-activated protein kinase 3): T202 up; Y204 up; PMID 16185843, 14999683, 11230338, 17062641, 15781651, 21917714 and 6 more
- PXN (paxillin): Y118 up; Y31 up; PMID 18664639, 26697169, 21609022
- MET (MET proto-oncogene, receptor tyrosine kinase): Y1003 up; Y1234 up; Y1235 up; Y1349 up; Y1356 up; Y1365 up; Y1230 up; S985 up; Y1313 up; PMID 15475459, 17062641, 12611639, 18819921, 21423210, 24634221 and 13 more
- STAT3 (signal transducer and activator of transcription 3): S727 up; Y705 up; PMID 14999683, 11230338, 11803465, 17237271
- AKT1 (AKT serine/threonine kinase 1): T308 up; PMID 14999683, 25649767, 24634221, 27147579
